Set: Acetazolamide_MIA PaCa-2
Species: Homo sapiens
Database: Harmonizome dataset Tahoe Therapeutics Tahoe 100M Perturbation Atlas
Description: Acetazolamide perturbation in MIA PaCa-2 cell line (Tahoe Therapeutics)
Set type: drug perturbation
Association: gene-drug perturbation associations by differential expression of gene following drug perturbation
Measurement: gene expression by RNA-seq

Increased expression (100):
- ERRFI1 (ERBB receptor feedback inhibitor 1)
- TM4SF1 (transmembrane 4 L six family member 1)
- SPAG9 (sperm associated antigen 9)
- PTMA (prothymosin alpha)
- CAPRIN2 (caprin family member 2)
- OGA (O-GlcNAcase)
- GAPDH (glyceraldehyde-3-phosphate dehydrogenase)
- TMSB4X (thymosin beta 4 X-linked)
- VCL (vinculin)
- ARHGAP5 (Rho GTPase activating protein 5)
- YWHAE (tyrosine 3-monooxygenase/tryptophan 5-monooxygenase activation protein epsilon)
- TMEM41B (transmembrane protein 41B)
- EREG (epiregulin)
- BIRC2 (baculoviral IAP repeat containing 2)
- NPM1 (nucleophosmin 1)
- KDM3A (lysine demethylase 3A)
- BZW1 (basic leucine zipper and W2 domains 1)
- ADAM17 (ADAM metallopeptidase domain 17)
- HNRNPA2B1 (heterogeneous nuclear ribonucleoprotein A2/B1)
- KLF6 (KLF transcription factor 6)
- MKI67 (marker of proliferation Ki-67)
- KMT2E (lysine methyltransferase 2E (inactive))
- TOP2A (DNA topoisomerase II alpha)
- ITGB1 (integrin subunit beta 1)
- EZR (ezrin)
- NAMPT (nicotinamide phosphoribosyltransferase)
- RTN4 (reticulon 4)
- YWHAG (tyrosine 3-monooxygenase/tryptophan 5-monooxygenase activation protein gamma)
- CKAP5 (cytoskeleton associated protein 5)
- ANLN (anillin, actin binding protein)
- HSP90AB1 (heat shock protein 90 alpha family class B member 1)
- PNISR (PNN interacting serine and arginine rich protein)
- MATR3 (matrin 3)
- BCAR3 (BCAR3 adaptor protein, NSP family member)
- ZEB1 (zinc finger E-box binding homeobox 1)
- GPAT3 (glycerol-3-phosphate acyltransferase 3)
- TBL1XR1 (TBL1X/Y related 1)
- USP9X (ubiquitin specific peptidase 9 X-linked)
- TXNIP (thioredoxin interacting protein)
- MYH9 (myosin heavy chain 9)
- STAT1 (signal transducer and activator of transcription 1)
- DYNC1H1 (dynein cytoplasmic 1 heavy chain 1)
- POFUT4 (protein O-fucosyltransferase 4)
- RRM2 (ribonucleotide reductase regulatory subunit M2)
- PPP2R2A (protein phosphatase 2 regulatory subunit Balpha)
- XPO1 (exportin 1)
- MINDY2 (MINDY lysine 48 deubiquitinase 2)
- MARCHF6 (membrane associated ring-CH-type finger 6)
- NFAT5 (nuclear factor of activated T cells 5)
- WDR45B (WD repeat domain 45B)
- BNIP3L (BCL2 interacting protein 3 like)
- MT1X (metallothionein 1X)
- NUP58 (nucleoporin 58)
- NUCKS1 (nuclear casein kinase and cyclin dependent kinase substrate 1)
- CTNND1 (catenin delta 1)
- USP12 (ubiquitin specific peptidase 12)
- WAC (WW domain containing adaptor with coiled-coil)
- SNX14 (sorting nexin 14)
- MLLT10 (MLLT10 histone lysine methyltransferase DOT1L cofactor)
- HIF1A (hypoxia inducible factor 1 subunit alpha)
- ECT2 (epithelial cell transforming 2)
- SDC4 (syndecan 4)
- TPM3 (tropomyosin 3)
- TRIP12 (thyroid hormone receptor interactor 12)
- PUM1 (pumilio RNA binding family member 1)
- DYRK1A (dual specificity tyrosine phosphorylation regulated kinase 1A)
- ZC3H11A (zinc finger CCCH-type containing 11A)
- IPO7 (importin 7)
- CD44 (CD44 molecule (IN blood group))
- ACTR3 (actin related protein 3)
- MT2A (metallothionein 2A)
- HMGB2 (high mobility group box 2)
- PGK1 (phosphoglycerate kinase 1)
- AP2B1 (adaptor related protein complex 2 subunit beta 1)
- AHNAK (AHNAK nucleoprotein)
- ANKRD36 (ankyrin repeat domain 36)
- YWHAZ (tyrosine 3-monooxygenase/tryptophan 5-monooxygenase activation protein zeta)
- HSPA5 (heat shock protein family A (Hsp70) member 5)
- ARL6IP1 (ARL6 interacting reticulophagy regulator 1)
- EIF3A (eukaryotic translation initiation factor 3 subunit A)
- KIF1B (kinesin family member 1B)
- ETNK1 (ethanolamine kinase 1)
- TRA2A (transformer 2 alpha homolog)
- HNRNPH1 (heterogeneous nuclear ribonucleoprotein H1)
- UBC (ubiquitin C)
- RBM39 (RNA binding motif protein 39)
- MARK3 (microtubule affinity regulating kinase 3)
- PLAUR (plasminogen activator, urokinase receptor)
- SRSF4 (serine and arginine rich splicing factor 4)
- UPP1 (uridine phosphorylase 1)
- EIF1 (eukaryotic translation initiation factor 1)
- YWHAQ (tyrosine 3-monooxygenase/tryptophan 5-monooxygenase activation protein theta)
- TPT1 (tumor protein, translationally-controlled 1)
- RTTN (rotatin)
- SLC20A1 (solute carrier family 20 member 1)
- HSPA8 (heat shock protein family A (Hsp70) member 8)
- SDK1 (sidekick cell adhesion molecule 1)
- CDC73 (cell division cycle 73)
- MEMO1 (mediator of cell motility 1)
- SYNCRIP (synaptotagmin binding cytoplasmic RNA interacting protein)

Decreased expression (100):
- SEMA3A (semaphorin 3A)
- SRGAP1 (SLIT-ROBO Rho GTPase activating protein 1)
- TMSB10 (thymosin beta 10)
- IMMP2L (inner mitochondrial membrane peptidase subunit 2)
- DLG1 (discs large MAGUK scaffold protein 1)
- HMGA1 (high mobility group AT-hook 1)
- GBE1 (1,4-alpha-glucan branching enzyme 1)
- HSP90B1 (heat shock protein 90 beta family member 1)
- PSD3 (pleckstrin and Sec7 domain containing 3)
- P4HB (prolyl 4-hydroxylase subunit beta)
- CFAP299 (cilia and flagella associated protein 299)
- VIM (vimentin)
- EHBP1 (EH domain binding protein 1)
- PHLDA1 (pleckstrin homology like domain family A member 1)
- TXNRD1 (thioredoxin reductase 1)
- IL1RAPL1 (interleukin 1 receptor accessory protein like 1)
- EXOC4 (exocyst complex component 4)
- DPYD (dihydropyrimidine dehydrogenase)
- ZDHHC14 (zDHHC palmitoyltransferase 14)
- CSMD3 (CUB and Sushi multiple domains 3)
- POTEF (POTE ankyrin domain family member F)
- SCD (stearoyl-CoA desaturase)
- EGR1 (early growth response 1)
- CADM2 (cell adhesion molecule 2)
- RPL35A (ribosomal protein L35a)
- FTL (ferritin light chain)
- SLC38A2 (solute carrier family 38 member 2)
- TP63 (tumor protein p63)
- LOC112694756 (uncharaterized LOC112694756)
- PABPC1 (poly(A) binding protein cytoplasmic 1)
- SDCCAG8 (SHH signaling and ciliogenesis regulator SDCCAG8)
- EEF2 (eukaryotic translation elongation factor 2)
- NPAS2 (neuronal PAS domain protein 2)
- EPHA4 (EPH receptor A4)
- MYADM (myeloid associated differentiation marker)
- ENO2 (enolase 2)
- UAP1 (UDP-N-acetylglucosamine pyrophosphorylase 1)
- EIF4G3 (eukaryotic translation initiation factor 4 gamma 3)
- IFIT2 (interferon induced protein with tetratricopeptide repeats 2)
- RPL23 (ribosomal protein L23)
- MYOF (myoferlin)
- ACTG1 (actin gamma 1)
- SEMA3C (semaphorin 3C)
- PDIA3 (protein disulfide isomerase family A member 3)
- FTH1 (ferritin heavy chain 1)
- TNFRSF6B (TNF receptor superfamily member 6b)
- TMEM123 (transmembrane protein 123)
- FNDC3B (fibronectin type III domain containing 3B)
- TSC22D1 (TSC22 domain family member 1)
- PTPRF (protein tyrosine phosphatase receptor type F)
- YBX1 (Y-box binding protein 1)
- SUPT3H (SPT3 homolog, SAGA and STAGA complex component)
- AKAP9 (A-kinase anchoring protein 9)
- EFNA5 (ephrin A5)
- STXBP5 (syntaxin binding protein 5)
- HSPG2 (heparan sulfate proteoglycan 2)
- RAD51B (RAD51 paralog B)
- SND1 (staphylococcal nuclease and tudor domain containing 1)
- TANC2 (tetratricopeptide repeat, ankyrin repeat and coiled-coil containing 2)
- TNS3 (tensin 3)
- HERC4 (HECT and RLD domain containing E3 ubiquitin protein ligase 4)
- RPS8 (ribosomal protein S8)
- WDR27 (WD repeat domain 27)
- PRG2 (proteoglycan 2, pro eosinophil major basic protein)
- MAP1LC3B (microtubule associated protein 1 light chain 3 beta)
- ATN1 (atrophin 1)
- PFN1 (profilin 1)
- PCBP2 (poly(rC) binding protein 2)
- LMAN1 (lectin, mannose binding 1)
- KTN1 (kinectin 1)
- NDRG1 (N-myc downstream regulated 1)
- KDM4C (lysine demethylase 4C)
- HLCS (holocarboxylase synthetase)
- HDAC9 (histone deacetylase 9)
- DNER (delta/notch like EGF repeat containing)
- THSD4 (thrombospondin type 1 domain containing 4)
- SLCO4A1 (solute carrier organic anion transporter family member 4A1)
- PDE10A (phosphodiesterase 10A)
- COL5A2 (collagen type V alpha 2 chain)
- MYCBP2 (MYC binding protein 2)
- HM13 (histocompatibility minor 13)
- CUBN (cubilin)
- RGS5 (regulator of G protein signaling 5)
- DDX60L (DExD/H-box 60 like)
- TAPBP (TAP binding protein)
- LRBA (LPS responsive beige-like anchor protein)
- TPI1 (triosephosphate isomerase 1)
- IARS1 (isoleucyl-tRNA synthetase 1)
- RPL28 (ribosomal protein L28)
- SMIM44 (small integral membrane protein 44)
- RAB7A (RAB7A, member RAS oncogene family)
- SETX (senataxin)
- NUCB2 (nucleobindin 2)
- TOMM20 (translocase of outer mitochondrial membrane 20)
- PATJ (PATJ crumbs cell polarity complex component)
- ZCCHC7 (zinc finger CCHC-type containing 7)
- CALR (calreticulin)
- KDM5B (lysine demethylase 5B)
- TRIO (trio Rho guanine nucleotide exchange factor)
- N4BP2L2 (NEDD4 binding protein 2 like 2)
